Organism: Homo sapiens
Source: Harmonizome dataset Tahoe Therapeutics Tahoe 100M Perturbation Atlas
Set type: drug perturbation
Association: gene-drug perturbation associations by differential expression of gene following drug perturbation
Measurement: gene expression by RNA-seq

Increased expression (100):
MT2A, GRAMD1B, ROBO2, VIM, DOCK4, KTN1, TOP2A, CALM2, NPM1, B2M, RPS12, GBE1, SRGAP1, ERBIN, CXCL8, TMSB4X, DOCK5, TPM3, SIPA1L1, BCAR3, PRPF40A, RPS21, HSP90AB1, RPS3, RPS17,
DLGAP5, CENPF, TAF15, ASAP1, AKAP12, RPL14, RB1CC1, TAF1D, IWS1, HNRNPA2B1, TFPI, RBM25, SLC38A2, FMNL2, KIF5B, NFAT5, BIRC6, CHIC2, EIF3A, RRM2, MAPK8, HSPA8, HDGF, HNRNPA3, RPS2,
FAM107B, ANLN, PTPRM, ARID2, RPL37A, DDAH1, MLLT10, SUPT3H, SCAF8, AKAP13, SNAPC1, ZEB1, WDR43, ANKRD11, PHIP, DGKD, PTK2, RPL36AL, HIVEP2, GOLGA4, PTPRJ, DNAJC5, RPS8, TPX2, ARL6IP1,
RPL37, MKI67, MNAT1, EIF5B, CRIM1, ACIN1, PPP1R12A, ECT2, NF1, LSM14A, SAMD4A, BABAM2, MAP4K5, VPS13B, PRR16, TPD52, CMIP, ARHGEF12, UBE2V2, CFLAR, SRSF11, CCL5, EIF3B, CEP192, PCMTD1

Decreased expression (100):
- GAPDH (glyceraldehyde-3-phosphate dehydrogenase)
- HSPA5 (heat shock protein family A (Hsp70) member 5)
- POTEF (POTE ankyrin domain family member F)
- FTL (ferritin light chain)
- SERPINE2 (serpin family E member 2)
- FTH1 (ferritin heavy chain 1)
- PABPC1 (poly(A) binding protein cytoplasmic 1)
- CYP1B1 (cytochrome P450 family 1 subfamily B member 1)
- STC1 (stanniocalcin 1)
- RPLP1 (ribosomal protein lateral stalk subunit P1)
- EIF1 (eukaryotic translation initiation factor 1)
- PDE4D (phosphodiesterase 4D)
- IGF2 (insulin like growth factor 2)
- RPLP0 (ribosomal protein lateral stalk subunit P0)
- ANXA2 (annexin A2)
- UBC (ubiquitin C)
- NR4A2 (nuclear receptor subfamily 4 group A member 2)
- PDIA3 (protein disulfide isomerase family A member 3)
- IER3 (immediate early response 3)
- MAP1LC3B (microtubule associated protein 1 light chain 3 beta)
- ERO1A (endoplasmic reticulum oxidoreductase 1 alpha)
- EEF2 (eukaryotic translation elongation factor 2)
- ERRFI1 (ERBB receptor feedback inhibitor 1)
- HMGA1 (high mobility group AT-hook 1)
- TFPI2 (tissue factor pathway inhibitor 2)
- AHNAK (AHNAK nucleoprotein)
- ACTG1 (actin gamma 1)
- SQSTM1 (sequestosome 1)
- HSP90AA1 (heat shock protein 90 alpha family class A member 1)
- CITED2 (Cbp/p300 interacting transactivator with ED-rich tail 2)
- PTP4A1 (protein tyrosine phosphatase 4A1)
- PKM (pyruvate kinase M1/2)
- NQO1 (NAD(P)H quinone dehydrogenase 1)
- TMSB10 (thymosin beta 10)
- VDAC1 (voltage dependent anion channel 1)
- POLR2A (RNA polymerase II subunit A)
- EEF1A1 (eukaryotic translation elongation factor 1 alpha 1)
- SLC39A14 (solute carrier family 39 member 14)
- HSPD1 (heat shock protein family D (Hsp60) member 1)
- RPS16 (ribosomal protein S16)
- PM20D1 (peptidase M20 domain containing 1)
- PHLDA1 (pleckstrin homology like domain family A member 1)
- MCL1 (MCL1 apoptosis regulator, BCL2 family member)
- FOS (Fos proto-oncogene, AP-1 transcription factor subunit)
- TBC1D8 (TBC1 domain family member 8)
- EGR1 (early growth response 1)
- NDRG1 (N-myc downstream regulated 1)
- RAB1A (RAB1A, member RAS oncogene family)
- LGALS1 (galectin 1)
- UGDH (UDP-glucose 6-dehydrogenase)
- SMOC1 (SPARC related modular calcium binding 1)
- GPRC5A (G protein-coupled receptor class C group 5 member A)
- PDIA6 (protein disulfide isomerase family A member 6)
- GNB1 (G protein subunit beta 1)
- YWHAZ (tyrosine 3-monooxygenase/tryptophan 5-monooxygenase activation protein zeta)
- FGG (fibrinogen gamma chain)
- NR3C1 (nuclear receptor subfamily 3 group C member 1)
- EXT1 (exostosin glycosyltransferase 1)
- ARIH1 (ariadne RBR E3 ubiquitin protein ligase 1)
- NABP1 (nucleic acid binding protein 1)
- CCNL1 (cyclin L1)
- RPS20 (ribosomal protein S20)
- RPS25 (ribosomal protein S25)
- PPDPF (pancreatic progenitor cell differentiation and proliferation factor)
- INTS6 (integrator complex subunit 6)
- ATP5F1B (ATP synthase F1 subunit beta)
- IL6 (interleukin 6)
- SLC7A11 (solute carrier family 7 member 11)
- YWHAB (tyrosine 3-monooxygenase/tryptophan 5-monooxygenase activation protein beta)
- RPL7 (ribosomal protein L7)
- PARK7 (Parkinsonism associated deglycase)
- CDK6 (cyclin dependent kinase 6)
- ARF1 (ARF GTPase 1)
- ADAM9 (ADAM metallopeptidase domain 9)
- PPP1R10 (protein phosphatase 1 regulatory subunit 10)
- CTSL (cathepsin L)
- TIPARP (TCDD inducible poly(ADP-ribose) polymerase)
- PSMA7 (proteasome 20S subunit alpha 7)
- GNAI1 (G protein subunit alpha i1)
- ILF3 (interleukin enhancer binding factor 3)
- LOC102724023 (glutamine amidotransferase class 1 domain containing 3B)
- TXNRD1 (thioredoxin reductase 1)
- IQGAP1 (IQ motif containing GTPase activating protein 1)
- APLP2 (amyloid beta precursor like protein 2)
- TMEM87A (transmembrane protein 87A)
- ZFHX3 (zinc finger homeobox 3)
- FOSB (FosB proto-oncogene, AP-1 transcription factor subunit)
- RPS6 (ribosomal protein S6)
- LOC112694756 (uncharaterized LOC112694756)
- RPS24 (ribosomal protein S24)
- RPS5 (ribosomal protein S5)
- AP2B1 (adaptor related protein complex 2 subunit beta 1)
- HERPUD1 (homocysteine inducible ER protein with ubiquitin like domain 1)
- MYOF (myoferlin)
- ZC3HAV1 (zinc finger CCCH-type containing, antiviral 1)
- S100A10 (S100 calcium binding protein A10)
- UTRN (utrophin)
- LMAN1 (lectin, mannose binding 1)
- TARS1 (threonyl-tRNA synthetase 1)
- TPT1 (tumor protein, translationally-controlled 1)

Gene set: Pentamidine (isethionate)_NCI-H2030
Pentamidine (isethionate) perturbation in NCI-H2030 cell line (Tahoe Therapeutics)
